Organism: Homo sapiens
Source: Enrichr library LINCS L1000 Chem Pert Consensus Sigs
Set type: genes differentially expressed after treatment with a drug or compound
Resource: https://maayanlab.cloud/sigcom-lincs/#/Download

Up-regulated or higher (249):
ADAMTS3 ADGRL2 AFF1 AMMECR1 ANKRD27 AP2A2 AR ARID1A ASCL1 ASPM AURKB BCHE BEX1 BEX4 BNC2 BST2 BTBD3 BUB1 C7 CADM1 CALCA CAND2 CBX5 CCND2 CD81
CDC20 CDC25B CDC45 CDV3 CEACAM7 CENPE CENPF CEP55 CHD8 CHEK1 CHGB COL1A1 COL4A1 COL4A3 CPSF6 CRABP1 CTSC CUX1 CXCL14 CXCL2 CYTL1 DAPK1 DHTKD1 DLC1 DLGAP5
DMXL2 DNMT1 DTL ECPAS EEF1D EEF2 EGR3 EIF1AY EIF4G1 EIF4H ELAC2 FADS2 FAM120A FAM168B FARP1 FBN2 FGFR1 FNBP1 FOXE1 FUS FXYD6 GALNT11 GALNT7 GAPDH GINS1
GLS GNAS GOLM1 GRB14 GRSF1 GSDME GSE1 GTSE1 HEATR1 HNRNPA2B1 HOXC10 HSPA8 HTATSF1 ICMT INSM1 IPO13 IPO5 ISL1 ISOC1 ITGB1 ITGB1BP1 ITSN2 KANK2 KCNJ15 KCTD12
KDM5D KIAA0753 KIF20A KPNA2 LAMB1 LAPTM4B LARP4B LDHA LDHB LMNB1 LMNB2 LMO3 LPCAT1 LRRFIP1 LTF LUM LY6E MACF1 MATN2 MC4R MCM10 MCM2 MCM3 MCM6 MEIS2
MELK MICU2 MKI67 MLC1 MLLT3 MMP2 MMP9 MOXD1 MPDZ MPPED2 MPRIP MSL1 MSN MTDH MYH10 MYH11 N4BP2L2 NAA15 NCAPD3 NCAPH NCOR1 NDUFA10 NISCH NPIPB3 NPM1
NPY1R NRIP1 NRN1 NUCLEOLIN NUDT9 OBSL1 PAFAH1B1 PARD3 PARM1 PBX3 PCP4 PEG10 PITRM1 PKP4 PLCB4 PNMA8A PNN POSTN PPFIBP1 PPP1R1A PRKDC PRPF8 PTCH1 PTGIS PTP4A3
PTPN13 PXDN QPCT RAD23B RAD54L RANBP2 RBM26 RBPMS RERE RFC3 RFTN1 RPS4Y1 RRM1 RRM2 RUFY3 SALL2 SEC14L1 SELENOP SEMA4C SEMA4D SETBP1 SF1 SFRP1 SIDT2 SIRT3
SKP2 SLC25A6 SLC29A1 SLC35E2B SLC43A3 SLC4A4 SLIT2 SMC1A SOHLH2 SON SPDL1 SPRY1 SRPRA SRSF5 SS18 STK10 STON1 SUV39H1 SYT1 TCF7L1 TFPI2 TIMM9 TIMP1 TKT TLN1
TMEM131 TMEM185B TNC TNS1 TOP2A TPR TRAPPC3 TRIP13 TRPA1 TRRAP TSPYL5 TUSC3 TXNDC9 TYMS UQCRFS1 USP47 WASHC5 WT1 XRCC5 YME1L1 ZBED5 ZC3H13 ZNF146 ZNF318

Down-regulated or lower (247):
A1CF, ABHD5, ADAM28, ADD3, ADIRF, AHNAK2, AK1, AKR1C1, AKR1C2, AKR1C3, ALOX5, ANG, ANXA2, APBB2, APOB, APOBEC3G, APOC2, APOL1, APOL2, ARL4A, ASNS, ASS1, ATF3, ATF4, AVPI1,
AZGP1, BCL2L1, BIK, BLNK, BLVRB, CCL5, CD2, CD9, CDK14, CDKN1A, CDKN2A, CDKN2C, CEBPB, CEBPG, CEMIP, CETN2, CHAC1, CHPT1, CLTB, CLU, CNN3, COBL, COL9A3, CPA3, CSRP1,
CSRP2, CST3, CSTA, CTH, CX3CR1, CXCL10, CXCL9, CYBA, CYP4B1, DAP, DCXR, DDIT3, DDIT4, DDT, DEFB1, DEPP1, DHRS3, DHRS7, DIPK1A, DNAJB1, DNAJC12, DOK5, DRC9, DUSP22, DYNLRB1,
EFNA1, EIF5, EIF5A, EPCAM, EPHA2, EVI2A, F2RL1, FAIM, FGF13, FGFR3, FKBP1B, FOLR1, GADD45B, GATA2, GBP2, GDF15, GLUD1, GLUD2, GLUL, GMPR, GNLY, GPX1, GPX2, GZMA, GZMB,
HERC6, HLA-DQA1, HMOX1, HNMT, HSD11B2, HTRA1, ID1, ID3, IDO1, IFI27, IFI44, IFI44L, IFI6, IFIT1, IFIT3, IFRD2, IFT25, IGFBP1, IKZF1, IL7R, ISG15, ITGB4, JUNB, KDELR3, KLF4,
KLHL21, KRAS, KRT15, KRT17, KRT19, KRT23, KRT8, LGALS3, LILRA4, LMO4, LOX, LYRM1, LYZ, MAOB, MAP1LC3B, MCTP1, METRN, MGST3, MICB, MMP3, MPC1, MRPS16, MT1E, MT1F, MT1G,
MT1H, MT1HL1, MT1M, MT1X, MX2, MXI1, MXRA7, NAT1, NDRG2, NMRK1, NMU, NQO1, NUPR1, OAS1, ODAM, OFD1, PDLIM4, PEG3, PERP, PID1, PIR, PLAC8, PLCB1, PLEKHB1, PLLP,
PMP22, PPOX, PPP1R3C, PRDX2, PRKCA, PSMA6, PTGES, QDPR, RARRES1, RASGRP1, RBKS, RCAN1, RELB, RGCC, RHOB, RNASE6, RNASET2, RPA3, RPS6KA2, RRAS, RTP4, S100A10, S100A2, S100P, SAT1,
SCAND1, SDC4, SERF2, SERPINA1, SERPINA3, SERPINA5, SERPINB5, SERPINI1, SKP1, SLC22A4, SLC31A2, SLC38A2, SLC39A14, SLC39A4, SLC6A8, SLC7A11, SNAI2, SNX10, SORD, SOX9, SPIB, SPINT2, STC1, STC2, STN1,
SUPV3L1, TF, TGIF1, TLR4, TM4SF1, TMEM14A, TMEM160, TMT1A, TOB1, TPSAB1, TPSB2, TRIM29, TSC22D3, TSPAN8, TSPO, TUBB2A, TUFT1, UROD, VAMP8, VNN1, ZDHHC4, ZIC1

Gene set: Racecadotril
